# ZFP42 KD MOUSE GSE9978 CREEDSID GENE 1335 DOWN

Organism: Mus musculus (genes given as human orthologs)
Source: ChEA3 benchmark signatures
Content: genes that go down after a single transcription factor is knocked out, knocked down or overexpressed (GEO study)

Genes (202):
ABRACL, ACTA1, ACTA2, ACTB, ACTG1, ACTN1, ACTR3, AGO2, AKAP12, AMOTL2, ANP32B, ANXA1, ANXA3, ARHGDIA, ARID1A, ARMCX2, ARPC3, ATP5IF1, ATP6V0C, B3GNT7, BASP1, BCAT2, BEX1, BEX3, BEX4,
BSG, BZW1, CALD1, CALR, CAPN2, CAPNS1, CCN2, CCT6A, CDH1, CDK4, CFL1, CHCHD10, CHCHD2, CHMP1A, CHTF8, CITED2, CKB, CNN2, COPE, COX5B, CSRP1, CSTB, DDX39A, DSTN, DTYMK,
DUSP1, ECH1, EEF1B2, EEF2, EIF1, EIF4G2, EIF5A, ELOB, EWSR1, F3, FAM169A, FKBP9, FLNA, FN1, GAPDH, GEMIN4, GGA2, GLUL, GNAI2, GNB2, GNG3, GSTA4, GSTP1, H2AZ1, HCK,
HDAC1, HDGF, HINT1, HMGB2, HNRNPA0, HNRNPH2, HNRNPUL1, HSPA8, HSPD1, ID1, ID2, IFITM1, IGF2BP1, IREB2, ISG20L2, ISYNA1, ITGA6, KLF2, KRT18, KRT19, KRT8, LATS2, LBR, LEFTY1, LGALS1,
LIN28A, LSM4, MAGOHB, MCL1, MDK, MLF2, MRPL24, MSN, MTM1, MYCN, MYL12B, NDUFV3, NEDD4, NR1I4, NT5DC2, NUCLEOLIN, NUTF2, P3H4, P4HB, PAICS, PCBP4, PCOLCE, PDCD5, PDGFC, PEBP1,
PGAM1, PHC1, PHLDA1, PHLDA2, PKM, PPM1M, PPP1CA, PPRC1, PRDX1, PRDX2, PSMA4, PTCH1, RBCK1, RHEB, RHOB, ROMO1, RPL10, RPL12, RPL13A, RPL15, RPL17, RPL22, RPL22L1, RPL27, RPL34,
RPL36A, RPL37A, RPL4, RPL7, RPL8, RPLP0, RPLP2, RPS10, RPS12, RPS19, RPS20, RPS21, RPS23, RPS27A, RPS29, RPS7, S100A10, S100A11, S100A6, SALL1, SEPTIN9, SERPINH1, SGK1, SH3BGRL3, SKIL,
SMAGP, SMARCA4, SOX2, SRSF1, SUMO2, TAGLN, TCEAL9, TECR, THBS1, TMSB4X, TOMM6, TPI1, TPM1, TPM4, TRAP1, TRH, TUBA1A, TUBB2B, TWF2, UBAP2, UBE2E1, UTP4, VASP, VIM, YBX3,
YWHAE, ZFP42
